BRD-K03736784_-666_MCF7_6.0_h_10.0_um
Homo sapiens, Harmonizome dataset LINCS L1000 CMAP Signatures of Differentially Expressed Genes for Small Molecules

Set type: small molecule perturbation
Association: gene-small molecule associations by differential expression of gene following small molecule perturbation
Measurement: gene expression by L1000 assay

Increased expression (45):
- TSC22D3 (TSC22 domain family member 3)
- SPINK2 (serine peptidase inhibitor Kazal type 2)
- CD163 (CD163 molecule)
- DNAJB1 (DnaJ heat shock protein family (Hsp40) member B1)
- NPTX2 (neuronal pentraxin 2)
- ASNS (asparagine synthetase (glutamine-hydrolyzing))
- GPM6A (glycoprotein M6A)
- CEACAM5 (CEA cell adhesion molecule 5)
- IFRD1 (interferon related developmental regulator 1)
- COXFA4 (cytochrome c oxidase associated subunit FA4)
- MAP1LC3B (microtubule associated protein 1 light chain 3 beta)
- 1060P11.3
- JMJD6 (jumonji domain containing 6, arginine demethylase and lysine hydroxylase)
- PSAT1 (phosphoserine aminotransferase 1)
- SLC7A11 (solute carrier family 7 member 11)
- HSPA12A (heat shock protein family A (Hsp70) member 12A)
- SEL1L3 (SEL1L family member 3)
- SATB2 (SATB homeobox 2)
- HERPUD1 (homocysteine inducible ER protein with ubiquitin like domain 1)
- DDIT4 (DNA damage inducible transcript 4)
- APPBP2 (amyloid beta precursor protein binding protein 2)
- TXN (thioredoxin)
- DEFB1 (defensin beta 1)
- HSPA1A (heat shock protein family A (Hsp70) member 1A)
- RPL38 (ribosomal protein L38)
- HSPA6 (heat shock protein family A (Hsp70) member 6)
- CCR1 (C-C motif chemokine receptor 1)
- RPS11 (ribosomal protein S11)
- PIP5K1B (phosphatidylinositol-4-phosphate 5-kinase type 1 beta)
- CTH (cystathionine gamma-lyase)
- ATF4 (activating transcription factor 4)
- SORBS1 (sorbin and SH3 domain containing 1)
- CHAC1 (ChaC glutathione specific gamma-glutamylcyclotransferase 1)
- ME1 (malic enzyme 1)
- GADD45A (growth arrest and DNA damage inducible alpha)
- KCTD5 (potassium channel tetramerization domain containing 5)
- SERPINF1 (serpin family F member 1)
- FABP7 (fatty acid binding protein 7)
- LEFTY1 (left-right determination factor 1)
- FOSL1 (FOS like 1, AP-1 transcription factor subunit)
- PMAIP1 (phorbol-12-myristate-13-acetate-induced protein 1)
- KLF4 (KLF transcription factor 4)
- SLC20A1 (solute carrier family 20 member 1)
- HMOX1 (heme oxygenase 1)
- TGFBI (transforming growth factor beta induced)

Decreased expression (33):
- AGTR1 (angiotensin II receptor type 1)
- BAMBI (BMP and activin membrane bound inhibitor)
- CA12 (carbonic anhydrase 12)
- CCN3 (cellular communication network factor 3)
- CDC20 (cell division cycle 20)
- CHMP6 (charged multivesicular body protein 6)
- ESR1 (estrogen receptor 1)
- FBN2 (fibrillin 2)
- FZD6 (frizzled class receptor 6)
- GATA3 (GATA binding protein 3)
- GBP1 (guanylate binding protein 1)
- GRK5 (G protein-coupled receptor kinase 5)
- HES1 (hes family bHLH transcription factor 1)
- HOXC6 (homeobox C6)
- HSPG2 (heparan sulfate proteoglycan 2)
- IGF1R (insulin like growth factor 1 receptor)
- KRT15 (keratin 15)
- KRT7 (keratin 7)
- KRT81 (keratin 81)
- LRRC17 (leucine rich repeat containing 17)
- MGP (matrix Gla protein)
- MMP9 (matrix metallopeptidase 9)
- MREG (melanoregulin)
- MSL1 (MSL complex subunit 1)
- NFIB (nuclear factor I B)
- NRIP1 (nuclear receptor interacting protein 1)
- REG3A (regenerating family member 3 alpha)
- SMAD3 (SMAD family member 3)
- SOX4 (SRY-box transcription factor 4)
- SPDEF (SAM pointed domain containing ETS transcription factor)
- SVIL (supervillin)
- TFAP2B (transcription factor AP-2 beta)
- TFF1 (trefoil factor 1)
